Gene set: Geniposide
Species: Homo sapiens
Database: Enrichr library LINCS L1000 Chem Pert Consensus Sigs
Set type: genes differentially expressed after treatment with a drug or compound
Resource: https://maayanlab.cloud/sigcom-lincs/#/Download

Up-regulated or higher (247):
STEAP1, LCE2B, COL6A2, IMPA2, C2CD2, CHN1, DSC1, CNOT9, GLTP, NVL, CCNF, ZEB1, ITGA4, PITPNC1, COXFA4L2, HLA-DPA1, EFNB2, EHF, GNG11, BCL2A1, DSG1, MCAM, NID1, ADIRF, BIRC3,
CDC25A, HMGA1, CDC42, FXYD3, PNKP, MCOLN1, TYRP1, KLF4, SCUBE2, FCGBP, CWH43, TMEM158, POLE2, NKX3-1, EIF1AY, FYB1, PCOLCE2, ID4, MPHOSPH8, PGAM1, KRT15, CYCS, IL7, EMP2, CRCT1,
SLC25A11, STC1, EGLN3, IER3IP1, DNASE1L3, MUC4, TBC1D4, MRPS2, FBXO5, IL1R2, CTSK, TBC1D8, P2RY14, IL7R, MMP12, BAG2, ZNF217, TFAP2C, SATB2, GOLT1B, DDX3Y, PTEN, OTULINL, DBF4, ELOVL4,
SLC6A8, RIPK4, CALML3, CALML5, CST6, PDE2A, FLG, FBXO11, STAP2, GREM1, ADH1B, CYB5A, AQP3, LGR5, WDR26, TLR4, DAAM2, TPI1, HSPA2, C1S, CLEC7A, MMP3, APOBEC3A, IL15, SERINC5,
FGF2, ARG1, UGT2B17, NPRL2, LY6D, CDSN, CSTA, PALMD, MYC, LCK, CR2, MSMB, CCL20, WWP1, ATP6V0B, FOXF1, SLC16A1, RPS4Y1, CCDC69, CLEC3B, POPDC3, PTGES, ANG, DNAJA3, ENO2,
CCL19, ALDH2, ADA, CHRNA9, GIMAP6, WNT5A, FXYD6, TMEM45A, RARRES2, EPHX3, HOXA10, STIMATE, NOD2, DSP, LDB2, CD1E, FAR2, MAPRE1, KCNJ2, HMGA2, HDAC1, GPER1, ENPP2, POLR3G, IGFBP3,
DCLK1, CLGN, FAM234B, NTAN1, GEM, SLAMF7, PRKAR2B, CDC42SE1, TMC5, CAV1, KCTD12, TNFRSF14, SLC26A3, SERPINB9, AQP9, GK, STK10, ACP5, PLN, ADH5, SIAH2, RNF187, NETO2, GJA1, VCAM1,
ACAT2, SYNM, ZNF232, HLA-DRB1, CXCL13, CHPT1, QPCT, LTB, KRT13, MYLK, PIR, ST3GAL4, PLAT, COX7A1, IDE, MUC5B, RASGRP1, USP7, RHOH, ISL1, C1R, GAL, S100P, CLDN8, HLA-DQA1,
KDM5D, WDR43, ADM, FRZB, PDZRN3, LEFTY1, CD36, SPINK5, KRT1, ELP5, IGFBP2, COL7A1, CNN1, PUS7, PLBD1, HSPB8, POP7, TOX3, RRM2, HBB, CLCA4, SERPINF1, PLPP3, IER3, SPARCL1,
MLPH, RAD54B, SLURP1, ALDH1A2, CLIC2, ALDH1A3, MLF1, IKZF1, LYPD3, SLC4A7, CHI3L2, GPNMB, HMOX1, ADGRL4, ZNF267, NFE2L3, KCNE4, HILPDA, KLHL21, RFC5, THBD, TFF3

Down-regulated or lower (244):
AAMDC, ABAT, ABCC3, ABHD2, ABLIM1, ADAM28, ADAM9, ADCY1, ADD3, ADGRG6, AGT, ALB, ALDH1A1, ALDH5A1, ALOX5AP, ANXA3, APLP2, APOA1, APOD, APOH, AQP1, AREG, ARFGAP3, ARMCX3, ASNS,
ATRN, BAZ2B, BEX1, BRD8, C3, CA11, CACNA1A, CADM1, CAMK2B, CAMK2N1, CASP10, CCDC90B, CDC20, CDH6, CDR2L, CEMIP, CFB, CFI, CHGB, CHN2, CLC, CLTB, COL5A2, COTL1, CPD,
CSRP1, CTDSPL, CTSB, CTSZ, CYBA, CYTL1, DBN1, DDAH1, DECR1, DEPTOR, DKK1, DLC1, DLK1, DNAJC12, DNAJC6, DPEP1, DTX4, E2F2, ECM1, EDN3, EFNA1, EFR3A, EIF5B, ENPP1, FAM169A,
FAM3C, FAM53C, FGF9, FGFR1, FLRT3, FN1, FNBP1L, FNDC3A, FNDC3B, FOLR1, GAD1, GALNT10, GALNT3, GBP2, GCNT1, GFAP, GGT1, GLG1, GNA11, GNAS, GOLGA8H, GOLIM4, GRIA2, GSDME, HERPUD1,
HOMER1, HOXC6, ID2, IFIT1, IFIT3, IFITM1, IL1RAP, INHBA, ITGB4, JPT1, JUP, KCNJ16, KIF14, KIF20A, KLF6, KRT18, KRT19, KRT7, KRT8, LAMB1, LAMC2, LAPTM4B, LEPROT, LIMA1, LMO3,
LRRC8D, LXN, LY6E, MAP7, MCCC1, MEIS1, MET, MGP, MICAL2, MMP7, MPO, MSRA, MSRB2, MT1E, MT1F, MT1G, MT1H, MT1HL1, MT1X, MT2A, MXRA5, MYH10, NDFIP1, NEFM, NKX2-2,
NNMT, NRCAM, NT5E, PABPC3, PADI2, PAN2, PAX6, PC, PCDH9, PCLAF, PCSK1, PDGFC, PEG10, PEG3, PGBD5, PHGDH, PIP5K1B, PLCB4, PLEKHB1, PLK2, PLLP, PLOD2, PLXNB2, PON2, PRSS1,
PRSS21, PSD3, PTX3, PVALB, PXDN, RAB6B, RARRES1, RBKS, RBM34, RIPK2, RNF128, RPRD2, RRBP1, S100A11, SCG2, SCG3, SCG5, SEC62, SEL1L3, SELENOP, SERINC1, SERPINA1, SERPINH1, SERPINI1, SH3GL2,
SHC1, SIL1, SIRPA, SIRT3, SLC12A5, SLC15A2, SLC1A3, SLC27A2, SLC2A5, SLC34A2, SLC6A14, SLC7A11, SMC1A, SMYD3, SNAP25, SNCA, SPATS2L, SPIN1, SPINK2, SPINT2, SPOCK1, SPP1, ST18, STEAP3, TAGLN3,
TFPI2, THBS2, TM4SF1, TM4SF4, TMEM120B, TNFSF10, TNS3, TPBG, TPD52L1, TRPS1, TSC22D3, TTR, VCAN, VSNL1, VTCN1, ZBED2, ZBTB20, ZIC1, ZMYND8
